# chlorpromazine-5493

Organism: Homo sapiens
Source: Enrichr library Old CMAP
Set type: genes differentially expressed after treatment with a drug or compound
Resource: http://www.broadinstitute.org/cmap/

Up-regulated or higher (100):
- STEAP4 (STEAP4 metalloreductase)
- ODZ3
- MAFF (MAF bZIP transcription factor F)
- SLCO4C1 (solute carrier organic anion transporter family member 4C1)
- PYGB (glycogen phosphorylase B)
- NFATC3 (nuclear factor of activated T cells 3)
- VEGFA (vascular endothelial growth factor A)
- PDZD2 (PDZ domain containing 2)
- SERHL2 (serine hydrolase like 2)
- SLC34A2 (solute carrier family 34 member 2)
- DCAF13 (DDB1 and CUL4 associated factor 13)
- GAMT (guanidinoacetate N-methyltransferase)
- PPP1R15A (protein phosphatase 1 regulatory subunit 15A)
- CYP17A1 (cytochrome P450 family 17 subfamily A member 1)
- C3 (complement C3)
- HSD17B11 (hydroxysteroid 17-beta dehydrogenase 11)
- SLC67A1-AS (SLC67A1 antisense RNA)
- ABL2 (ABL proto-oncogene 2, non-receptor tyrosine kinase)
- STX7 (syntaxin 7)
- CXCR4 (C-X-C motif chemokine receptor 4)
- SOCS7 (suppressor of cytokine signaling 7)
- IL6ST (interleukin 6 cytokine family signal transducer)
- INPP5B (inositol polyphosphate-5-phosphatase B)
- NF2 (NF2, moesin-ezrin-radixin like (MERLIN) tumor suppressor)
- TNFAIP2 (TNF alpha induced protein 2)
- ANK2 (ankyrin 2)
- DAGLA (diacylglycerol lipase alpha)
- TNFSF9 (TNF superfamily member 9)
- HSPA6 (heat shock protein family A (Hsp70) member 6)
- TRIM2 (tripartite motif containing 2)
- SLC1A4 (solute carrier family 1 member 4)
- SSTR5 (somatostatin receptor 5)
- DUSP6 (dual specificity phosphatase 6)
- SYN3 (synapsin III)
- SNX1 (sorting nexin 1)
- CGA (glycoprotein hormones, alpha polypeptide)
- PCNX2 (pecanex 2)
- MT1F (metallothionein 1F)
- PCK1 (phosphoenolpyruvate carboxykinase 1)
- EPOR (erythropoietin receptor)
- PGAM2 (phosphoglycerate mutase 2)
- SCN10A (sodium voltage-gated channel alpha subunit 10)
- ELL (elongation factor for RNA polymerase II)
- NDRG1 (N-myc downstream regulated 1)
- TNFAIP3 (TNF alpha induced protein 3)
- NFX1 (nuclear transcription factor, X-box binding 1)
- SIGLEC15 (sialic acid binding Ig like lectin 15)
- IRS2 (insulin receptor substrate 2)
- ITGB4 (integrin subunit beta 4)
- SLC7A1 (solute carrier family 7 member 1)
- CNN1 (calponin 1)
- GP1BA (glycoprotein Ib platelet subunit alpha)
- KRT17 (keratin 17)
- SIRT5 (sirtuin 5)
- HLA-DOA (major histocompatibility complex, class II, DO alpha)
- ZBTB44 (zinc finger and BTB domain containing 44)
- RECQL5 (RecQ like helicase 5)
- FLOT1 (flotillin 1)
- NR1H4 (nuclear receptor subfamily 1 group H member 4)
- MZF1 (myeloid zinc finger 1)
- SLC7A11 (solute carrier family 7 member 11)
- RPS6KA2 (ribosomal protein S6 kinase A2)
- JUN (Jun proto-oncogene, AP-1 transcription factor subunit)
- HAP1 (huntingtin associated protein 1)
- SUPT6H (SPT6 homolog, histone chaperone and transcription elongation factor)
- KLF6 (KLF transcription factor 6)
- TMPRSS3 (transmembrane serine protease 3)
- ISG20 (interferon stimulated exonuclease gene 20)
- PHLDA1 (pleckstrin homology like domain family A member 1)
- ZNF821 (zinc finger protein 821)
- ARTN (artemin)
- MED12 (mediator complex subunit 12)
- TENT5C (terminal nucleotidyltransferase 5C)
- CEMIP (cell migration inducing hyaluronidase 1)
- KIAA0040 (KIAA0040)
- PTPRD (protein tyrosine phosphatase receptor type D)
- AAGAB (alpha and gamma adaptin binding protein)
- PLCD1 (phospholipase C delta 1)
- DNAJB9 (DnaJ heat shock protein family (Hsp40) member B9)
- SLC16A5 (solute carrier family 16 member 5)
- ZNF528 (zinc finger protein 528)
- FOS (Fos proto-oncogene, AP-1 transcription factor subunit)
- FLRT1 (fibronectin leucine rich transmembrane protein 1)
- ATF3 (activating transcription factor 3)
- NR2F6 (nuclear receptor subfamily 2 group F member 6)
- SLC25A30 (solute carrier family 25 member 30)
- KLHL24 (kelch like family member 24)
- LSS (lanosterol synthase)
- DUSP4 (dual specificity phosphatase 4)
- FN1 (fibronectin 1)
- ALDOB (aldolase, fructose-bisphosphate B)
- TAAR3P (trace amine associated receptor 3, pseudogene)
- EGR1 (early growth response 1)
- DCTN2 (dynactin subunit 2)
- SIX1 (SIX homeobox 1)
- ATP8A1 (ATPase phospholipid transporting 8A1)
- RND1 (Rho family GTPase 1)
- GCKR (glucokinase regulator)
- NOX1 (NADPH oxidase 1)
- GLRX (glutaredoxin)

Down-regulated or lower (100):
- DNAH17 (dynein axonemal heavy chain 17)
- SLC12A5 (solute carrier family 12 member 5)
- AATF (apoptosis antagonizing transcription factor)
- ONECUT2 (one cut homeobox 2)
- SPINK5 (serine peptidase inhibitor Kazal type 5)
- DNAL4 (dynein axonemal light chain 4)
- CCDC85C (coiled-coil domain containing 85C)
- KLHL21 (kelch like family member 21)
- REM1 (RRAD and GEM like GTPase 1)
- ZNF862 (zinc finger protein 862)
- ERI3 (ERI1 exoribonuclease family member 3)
- PCSK7 (proprotein convertase subtilisin/kexin type 7)
- MOK (MOK protein kinase)
- CCT6B (chaperonin containing TCP1 subunit 6B)
- IL17RB (interleukin 17 receptor B)
- IFI6 (interferon alpha inducible protein 6)
- SULT1E1 (sulfotransferase family 1E member 1)
- LSM14B (LSM family member 14B)
- ZSCAN9 (zinc finger and SCAN domain containing 9)
- LHX1 (LIM homeobox 1)
- ZNF813 (zinc finger protein 813)
- PDK2 (pyruvate dehydrogenase kinase 2)
- STK16 (serine/threonine kinase 16)
- LOC729799
- TRMT2A (tRNA methyltransferase 2A)
- MICOS10P1 (MICOS10 pseudogene 1)
- ZNF747 (zinc finger protein 747)
- FAM114A2 (family with sequence similarity 114 member A2)
- RHPN1-AS1 (RHPN1 antisense RNA 1)
- ARID3B (AT-rich interaction domain 3B)
- LDAF1 (lipid droplet assembly factor 1)
- CNNM1 (cyclin and CBS domain divalent metal cation transport mediator 1)
- FLVCR2 (FLVCR choline and putative heme transporter 2)
- DNAJC17 (DnaJ heat shock protein family (Hsp40) member C17)
- KLHL12 (kelch like family member 12)
- IDI2-AS1 (IDI2 antisense RNA 1)
- PPP1R3C (protein phosphatase 1 regulatory subunit 3C)
- ABCC4 (ATP binding cassette subfamily C member 4 (PEL blood group))
- GPR19 (G protein-coupled receptor 19)
- DHRS3 (dehydrogenase/reductase 3)
- PIP5K1C (phosphatidylinositol-4-phosphate 5-kinase type 1 gamma)
- IRF2 (interferon regulatory factor 2)
- LSM2 (LSM2 homolog, U6 small nuclear RNA and mRNA degradation associated)
- POPDC3 (popeye domain cAMP effector 3)
- POM121 (POM121 transmembrane nucleoporin)
- GNB1L (G protein subunit beta 1 like)
- SUSD4 (sushi domain containing 4)
- TRAF5 (TNF receptor associated factor 5)
- MLLT11 (MLLT11 transcription factor 7 cofactor)
- MOCS3 (molybdenum cofactor synthesis 3)
- NT5C (5', 3'-nucleotidase, cytosolic)
- ZDHHC11 (zDHHC palmitoyltransferase 11)
- MBNL3 (muscleblind like splicing regulator 3)
- TRPC4AP (transient receptor potential cation channel subfamily C member 4 associated protein)
- TMEM177 (transmembrane protein 177)
- UGGT2 (UDP-glucose glycoprotein glucosyltransferase 2)
- TCTN2 (tectonic family member 2)
- RPAP1 (RNA polymerase II associated protein 1)
- PRODH (proline dehydrogenase 1)
- AGBL5 (AGBL carboxypeptidase 5)
- CLEC4E (C-type lectin domain family 4 member E)
- GTF2I (general transcription factor IIi)
- CENPO (centromere protein O)
- CCDC88C (coiled-coil and HOOK domain protein 88C)
- IL2 (interleukin 2)
- CRELD1 (CRELD disulfide isomerase 1)
- IL17RA (interleukin 17 receptor A)
- LOC285830
- ADAP2 (ArfGAP with dual PH domains 2)
- MCMBP (minichromosome maintenance complex binding protein)
- FAM110B (family with sequence similarity 110 member B)
- STARD13 (StAR related lipid transfer domain containing 13)
- SMYD5 (SMYD family member 5)
- APBB3 (amyloid beta precursor protein binding family B member 3)
- APPL1 (adaptor protein, phosphotyrosine interacting with PH domain and leucine zipper 1)
- TEX2 (testis expressed 2)
- NOCT (nocturnin)
- MRM1 (mitochondrial rRNA methyltransferase 1)
- IRF2BP1 (interferon regulatory factor 2 binding protein 1)
- TRAPPC14 (trafficking protein particle complex subunit 14)
- ZNF672 (zinc finger protein 672)
- TBX19 (T-box transcription factor 19)
- PLEKHO1 (pleckstrin homology domain containing O1)
- SMU1 (SMU1 DNA replication regulator and spliceosomal factor)
- SALL2 (spalt like transcription factor 2)
- SIRT2 (sirtuin 2)
- LZTS3 (leucine zipper tumor suppressor family member 3)
- TGFB1I1 (transforming growth factor beta 1 induced transcript 1)
- TRAPPC2 (trafficking protein particle complex subunit 2)
- FAM50B (family with sequence similarity 50 member B)
- B3GNT4 (UDP-GlcNAc:betaGal beta-1,3-N-acetylglucosaminyltransferase 4)
- DLEU2 (deleted in lymphocytic leukemia 2)
- FJX1 (four-jointed box kinase 1)
- PRR3 (proline rich 3)
- NIPAL2 (NIPA like domain containing 2)
- STAG3L4 (STAG3 cohesin complex component like 4 (pseudogene))
- GABRB2 (gamma-aminobutyric acid type A receptor subunit beta2)
- RPL23AP32 (ribosomal protein L23a pseudogene 32)
- ZNF639 (zinc finger protein 639)
- TNKS2 (tankyrase 2)
